GSE151612 0 V 2 PRACINOSTAT HUMAN
Homo sapiens, Enrichr library RummaGEO DrugPerturbations 2025

Study: GSE151612
Set type: genes differentially expressed after treatment with a drug or compound
Resource: https://rummageo.com/

Up-regulated or higher (951):
AASS, ABCA3, ABCB1, ABCC5, ABCD1, ABCD2, ABHD15, ABHD17C, ABL2, ABLIM2, ACER3, ACSM4, ACSS1, ACSS2, ACTN3, ACVR1B, ADAM22, ADCY9, ADD2, ADGRA2, ADGRE3, ADH6, ADIPOR1, ADIPOR2, ADORA1,
ADRA1A, AEBP1, AFF1, AFF3, AGO2, AIDA, AK1, AKAP7, AKR1B1, AKT1, AKT3, ALDH1L2, ALDH3A2, ALDOB, AMBRA1, AMMECR1, AMN1, AMOTL1, ANKRD49, ANKRD50, ANKRD65, ANTXRL, ANXA2, ANXA5, AOX1,
APCDD1, APH1A, APLN, APOL2, APOL6, AQP7, ARF1, ARF5, ARFGAP3, ARHGAP17, ARHGAP18, ARHGAP23, ARHGAP24, ARHGAP32, ARHGAP42, ARHGAP5, ARHGEF11, ARID3A, ARID5A, ARIH1, ARL15, ARL4A, ARL4C, ASAP1, ASCL3,
ASPDH, ASRGL1, ASS1, ASTN2, ATG101, ATP8B2, ATP9A, ATXN7L1, AUTS2, AVPR1B, AXIN2, B3GALNT2, B4GALT1, B4GALT6, BAG3, BBX, BCL9, BCR, BDKRB2, BEND5, BHLHA15, BIVM, BLMH, BLVRA, BMP7,
BMP8B, BOP1, BRD3, BRF1, C11orf21, C11orf24, C12orf42, C12orf57, C14orf132, C1orf198, C1orf21, C1orf35, C1orf74, C1QTNF3, C20orf96, C2CD2, C8orf88, CABYR, CAMK1D, CAMSAP2, CARD16, CARNS1, CASK, CASP1, CAV1,
CBR1, CBR3, CBX2, CCDC112, CCDC141, CCDC160, CCDC180, CCDC187, CCDC195, CCDC198, CCDC42, CCDC50, CCDC77, CCDC92, CCND3, CCNK, CCNQ, CCNT1, CCR5, CCRL2, CD163L1, CD1D, CD24, CD4, CD44,
CD47, CD55, CD59, CD99L2, CDC14A, CDCA4, CDCA5, CDCA7L, CDHR1, CDKL4, CECR2, CELF2, CENPX, CEP295NL, CEP70, CFAP410, CFAP53, CFH, CHD7, CHI3L1, CHKA, CHML, CHN1, CHORDC1, CHRDL2,
CHRNA5, CHST11, CHST12, CHST15, CHST2, CILK1, CINP, CISH, CLASP2, CLCN4, CLCN5, CLEC1B, CLMN, CLYBL, CMC4, CMTM7, CNKSR2, CNTNAP1, COL19A1, COL1A1, COL6A1, COQ8A, CORO2B, CPED1, CPNE1,
CPNE2, CREB3L2, CREB5, CRMP1, CRTC3, CRYBG3, CSGALNACT1, CSRP2, CST3, CTBP2, CTDSP2, CTNNA1, CTNNB1, CTR9, CTSF, CXCR4, CXXC4, CYP2C8, CYSLTR1, CYTH3, DAB2IP, DACT1, DAPL1, DBH, DCAF5,
DCBLD2, DDAH1, DDR1, DDX43, DENND2A, DEPDC1B, DEPP1, DESI2, DHX40, DIO2, DIP2B, DISC1, DISP1, DKKL1, DLL4, DNAH11, DNAJC6, DNMBP, DNMT3A, DNMT3B, DNTT, DNTTIP1, DOCK10, DOCK7, DOK7,
DOP1B, DPY19L2, DPYD, DRAM1, DRAP1, DRC7, DST, DTL, DTX4, DUS4L-BCAP29, DUSP3, DYNC2H1, DYNC2I1, DYRK2, DYRK4, E2F7, ECHDC2, EDA2R, EEF1A1, EEF1D, EFR3A, EGFLAM, EGLN3, EHD4, EIF2AK1,
EIF4E3, EIF5A2, ELAPOR1, ELMOD2, ENAH, ENDOD1, EPB41L2, EPB41L5, EPHA4, EPHB6, EPHX1, EPHX2, EPN2, ERO1B, ETFBKMT, ETNK1, ETV5, ETV6, EVC, EVC2, EXOC6B, F8A1, FAM135A, FAM151B, FAM177B,
FAM229B, FAM234B, FAM3B, FBP1, FBXL14, FCGR2B, FCHO2, FECH, FER, FGFRL1, FKBP5, FLT1, FLVCR1, FMN1, FMR1, FN3KRP, FNBP1L, FNDC3A, FNDC3B, FOLH1, FOXJ2, FOXN4, FOXP1, FRS2, FRY,
FSTL5, FUOM, FUT7, FZD6, GAA, GAB3, GADD45G, GALNT1, GALNT10, GAREM1, GARNL3, GAS7, GBP1, GDA, GDF11, GGT7, GIGYF1, GIMAP8, GJA9, GLUL, GNA11, GNA12, GNA15, GNB4, GNG11,
GOLGA7B, GOLM1, GON4L, GPATCH2, GPC6, GPD1, GPHN, GPM6B, GPNMB, GPR141, GPR160, GPR162, GPR179, GPR63, GPRIN1, GPS1, GPSM1, GRAMD4, GRAP2, GSTA4, GTF2E1, GTSF1, GUSB, GXYLT1, GXYLT2,
H3-3B, HBEGF, HCN4, HDX, HEATR6, HEBP1, HEG1, HELB, HES6, HEY2, HIPK2, HLA-B, HLA-C, HLA-DRB4, HLX, HMGB3, HMGN3, HOMER1, HOMER2, HOXC4, HPGD, HR, HS3ST1, HS3ST3B1, HSDL1,
HSP90B1, HSPA13, HSPA4L, HSPBAP1, HUWE1, ICOSLG, IFIH1, IFIT5, IFITM1, IFT172, IFT57, IGF1R, IGF2R, IGFBP4, IL24, IL6ST, IMMP1L, INPP4A, INPP4B, INSM1, INSM2, INSR, IQGAP2, IQSEC1, IREB2,
IRF1, IRF4, IRS2, ITM2B, JADE3, JAK1, JAKMIP1, JARID2, KANSL1L, KCNH8, KCNJ12, KCNK10, KCNK9, KCNS3, KCNT2, KCTD15, KCTD3, KDM5A, KDM5B, KHDC1, KHDC4, KIAA0040, KIF13A, KIF13B, KIF21A,
KIF3C, KIFAP3, KIFBP, KLF13, KLF2, KLF7, KLHL12, KLHL14, KLHL15, KLHL20, KLHL26, KLRC3, KMT2D, KREMEN1, LAG3, LAIR1, LAMA2, LAMA5, LAMC1, LARGE1, LATS2, LCN10, LDLR, LEMD3, LHX2,
LILRA4, LIMD1, LITAF, LMAN1, LMBRD1, LOC102724428, LPGAT1, LRIG3, LRP6, LRRC14, LRRC37A3, LRRC61, LRRC69, LRRC8C, LRTM3, LTBP3, LTK, LY6E, MAFA, MAML1, MAML2, MAN1A1, MAP3K1, MAP3K21, MAP3K5,
MAPK8, MAPKBP1, MARCHF9, MARCKS, MASP1, MATCAP2, MBOAT2, MDH2, MED4, MEF2D, METTL23, METTL27, MEX3A, MEX3D, MGAT5B, MIA3, MID1IP1, MIMS2, MMD, MMP1, MORC4, MOV10L1, MPST, MPZL1, MRO,
MRTFB, MSANTD3-TMEFF1, MSRB2, MTERF2, MTO1, MUC16, MVB12B, MX1, MYBL2, MYL4, NAA10, NAALAD2, NAP1L3, NAPEPLD, NARS2, NAV1, NAV2, NBDY, NBEA, NBPF12, NCAPG, NDRG1, NDUFB11, NDUFV3, NECAB1,
NEK7, NENF, NHSL1, NIBAN3, NINJ1, NLRC5, NLRP6, NOD2, NOS1AP, NOTCH2NLR, NPC1L1, NPL, NPPC, NPTN, NPTX1, NRN1, NRXN2, NSUN7, NT5DC1, NT5E, NTPCR, NUDT16, NUDT19, NUDT4, NUDT4B,
NUDT6, NUFIP2, NUP133, NUP160, NYNRIN, OAF, OCRL, OGFRL1, OOEP, OPN3, OPRL1, OSBPL1A, OTUD1, P2RY10, PACC1, PAPSS2, PARP11, PAX5, PBX1, PCCA, PCDH9, PCGF5, PCLO, PCNX2, PDCD1,
PDE8A, PDIA5, PDLIM1, PECR, PELI2, PEX19, PGBD1, PGBD5, PGGHG, PGK1, PHC1, PHF20L1, PHLDB2, PHRF1, PIGA, PIGU, PIKFYVE, PIM2, PIP5K1A, PIP5K1B, PJA1, PKIA, PKN1, PKP2, PLAAT4,
PLAC8, PLCB4, PLCH1, PLCL2, PLEKHA5, PLEKHB1, PLEKHO1, PLPP1, PLXNB1, PLXNB3, PLXND1, PMFBP1, PMP22, PNMA1, PODXL, PODXL2, POGLUT2, POLG2, PON2, PPM1D, PPM1H, PPP1CA, PPP1R26, PPP3CA, PRAME,
PRDM1, PRDM8, PREX1, PRKAR2B, PRKCB, PRKD2, PRKG2, PROSER2, PRR5-ARHGAP8, PRSS16, PRUNE1, PSD3, PSMB4, PSMD10, PSMD4, PSME1, PTEN, PTGER4, PTPDC1, PTPN1, PTPN12, PTPN4, PTPRG, PTPRK, PWWP2B,
PYGL, PYHIN1, QKI, RAB17, RAB31, RAB3IP, RAB40B, RAG2, RALGPS1, RALY, RAMP1, RAPGEF3, RASSF6, RASSF8, RAVER2, RBM43, RBM47, RCAN2, REDIC1, RELA, RELL1, REPS1, RESF1, RGPD6, RGS16,
RHEBL1, RHEX, RHNO1, RHOBTB1, RHOBTB3, RIMS2, RIMS3, RNF141, RNF144B, RNF41, ROBO2, ROBO3, RPGR, RPL8, RPS4X, RPSA2, RTKN, RTL5, RTL8A, RTN4R, RUBCNL, RXRA, RYBP, S100A10, S1PR1,
SAMD9, SAMD9L, SATB2, SAV1, SBF2, SCAPER, SCARA5, SCARB2, SCN3A, SDE2, SEC14L2, SEMA3E, SEMA3G, SEPSECS, SEPTIN6, SERPINH1, SEZ6L2, SFMBT2, SFT2D2, SGCE, SH2D4A, SH3BP5L, SHISA4, SHROOM3, SIGMAR1,
SIPA1L2, SIVA1, SKAP1, SLC12A7, SLC22A15, SLC25A16, SLC25A24, SLC25A30, SLC31A2, SLC39A6, SLC49A4, SLC9A9, SLFN11, SLFN13, SMAD1, SMAD6, SMAP1, SMIM29, SMOX, SMTNL1, SMURF2, SNRK, SNTA1, SNX18, SNX32,
SNX7, SOCS5, SOCS6, SOX2, SOX4, SPARCL1, SPATA6, SPINT2, SPRING1, SPRY1, SPRY4, SPTA1, SPTBN1, SPTBN5, SRPK2, SSR2, ST14, STARD5, STING1, STK24, STX3, SUB1, SUCO, SUSD3, SYNE3,
TAMALIN, TAPT1, TASL, TBC1D12, TBC1D28, TBC1D4, TBC1D9, TBL2, TC2N, TCAF1, TCEAL4, TCEAL9, TCF7L2, TCL1A, TCL1B, TDRD15, TFDP2, TGIF1, THNSL1, TIAM1, TIMP1, TIMP2, TKTL1, TLCD5, TLE1,
TLE2, TLR4, TLR7, TMCC2, TMCC3, TMED5, TMEM100, TMEM178B, TMEM183A, TMEM185A, TMEM39A, TMOD1, TMPRSS3, TNFAIP3, TNFRSF13B, TNFRSF19, TNFRSF21, TNFSF10, TNRC6C, TOP1, TOP1MT, TOX2, TP53BP2, TP63, TPR,
TPST1, TRAF6, TRIM36, TRIO, TRIQK, TRMT112, TRPC4AP, TRPM2, TRPM4, TRPS1, TSC22D1, TSHZ1, TSPAN32, TSPAN5, TSPAN7, TTC28, TTC39C, TUT1, TYW1B, UBA1, UBE2L6, UBE2W, UBL3, UBN2, UMODL1,
UNC13C, UPF3B, UROC1, USP11, USP27X, UST, UXS1, VAMP4, VASH2, VDR, VEZF1, VIPR1, VIPR2, VPS26B, VPS37B, WASF1, WASL, WDR20, WDR48, WDR5B, WIPF2, WNT9A, XBP1, XPNPEP2, XPR1,
ZBTB21, ZBTB39, ZBTB41, ZC2HC1A, ZC3H10, ZC3H12B, ZC3H3, ZC4H2, ZDHHC11B, ZDHHC23, ZFP28, ZFP92, ZFYVE9, ZKSCAN2, ZMAT1, ZNF117, ZNF134, ZNF136, ZNF212, ZNF250, ZNF275, ZNF304, ZNF311, ZNF337, ZNF358,
ZNF365, ZNF391, ZNF419, ZNF438, ZNF488, ZNF521, ZNF548, ZNF549, ZNF556, ZNF57, ZNF623, ZNF658, ZNF687, ZNF704, ZNF74, ZNF75D, ZNF77, ZNF772, ZNF773, ZNF839, ZNF862, ZNF92, ZNRF3, ZSCAN12, ZSCAN21,
ZYG11A

Down-regulated or lower (886):
ABCA12, ABCG2, ABHD3, ABR, ACACA, ACADM, ACADVL, ACAP1, ACAP2, ACBD5, ACO2, ACOT1, ACOT2, ACSF3, ACTR3, ADCY7, ADCY8, ADGRG5, ADPRHL1, AGK, AGL, AHR, AHRR, AICDA, AIFM2,
AIM2, AK5, AKAP13, ALDH5A1, ALKBH3, ALOX5AP, AMFR, ANGPTL6, ANK3, ANKEF1, ANKFY1, ANKH, ANKLE2, ANKRD28, ANKRD44, ANO9, ANXA11, ANXA6, AP1G2, APOBEC3C, APOBEC3D, ARHGAP22, ARHGAP25, ARHGAP44, ARHGAP9,
ARHGEF33, ARHGEF37, ARHGEF7, ARL2BP, ARMC1, ARMCX2, ARPC2, ASAH1, ASB2, ASCC1, ASNS, ASPG, ASPH, ASPNAT, ATP13A3, ATP1A4, ATP1B1, ATP2C1, ATP5IF1, ATP5PB, ATP6V1H, ATXN10, ATXN7L3B, BBIP1, BCAR3,
BCAT1, BCAT2, BCL2A1, BCL2L13, BCL6, BEND4, BICRAL, BLOC1S6, BNIP3, BORCS8-MEF2B, BRD7, BTNL9, C11orf71, C12orf75, C17orf78, C2orf76, C8orf44-SGK3, CACNB4, CACNG5, CAMK1, CAMKMT, CAMTA2, CAPZA1, CAPZB, CARD8,
CARMIL2, CASP6, CCDC106, CCDC120, CCDC138, CCDC144A, CCDC25, CCDC39, CCDC6, CCDC78, CCDC85A, CCDC88B, CCDC88C, CCER2, CCL3L1, CCL4L2, CCM2, CCND1, CCNH, CD180, CD22, CD244, CD27, CD52, CD53,
CDK14, CDK17, CEBPD, CEPT1, CES2, CES3, CFAP20DC, CFAP68, CFL2, CGNL1, CHD3, CHD9, CHFR, CHI3L2, CHIC2, CHMP2A, CHMP7, CIAO2A, CIBAR1, CKLF, CLUH, CMPK2, CNIH1, CNN1, CNOT1,
COA1, COA5, COL23A1, COL4A3, COL4A4, COL5A1, COL9A2, COQ9, COX15, COX16, CPEB2, CPNE5, CPNE7, CPT1B, CPT1C, CREM, CRHBP, CRIP3, CRYBG1, CSK, CSNK2A2, CSRNP3, CSRP1, CTC1, CTCFL,
CTDNEP1, CUL7, CUX1, CYFIP2, CYSTM1, DBI, DCAF16, DCUN1D1, DDHD1, DDHD2, DDX3Y, DEF6, DEF8, DENND2D, DENND6B, DEPTOR, DHCR24, DHFR, DIP2C, DKK1, DLG1, DNAJA4, DNAJC10, DNAJC15, DNAJC8,
DNASE1, DNER, DOT1L, DPYSL2, DRC4, DRC9, DTX3, DUSP2, EBF3, ECE1, EEF1A2, EEPD1, EIF1AY, EIF2S3B, EIF3H, EIF4A2, EIF4G3, EIF5AL1, ELF4, ELL3, ELMO1, ELOVL5, EMC6, EML6, ENOSF1,
EOGT, EPB41L1, EPS15L1, ERC2, ERCC6, ERFL, ERI1, ERICH3, ERICH5, ERO1A, ESR2, EVL, EYA2, EYA3, F8A2, F8A3, FADS2, FAHD2A, FAM194C, FAM221A, FAM81A, FBXO38, FBXO6, FBXO7, FDFT1,
FERMT3, FGD6, FGR, FKBP14, FMNL3, FNDC1, FOLR2, FOXD1, FRA10AC1, FTO, FUCA2, FUT8, FUZ, FZD8, GALM, GALNT14, GAREM2, GARS1, GATM, GBA3, GCNT2, GDI2, GDPD5, GFOD1, GLYATL1B,
GMPR2, GNA13, GNAS, GNG5, GNPDA1, GOLGA1, GOLT1A, GOT2, GPAT4, GPC4, GPLD1, GPNMB, GPR137B, GPR82, GRAP, GRAPL, GRK6, GSTM1, GTF2IRD1, GYPC, H1-0, HAGHL, HCST, HECW2, HEMGN,
HENMT1, HERC4, HIBCH, HIC1, HIGD2A, HLA-DOB, HMCES, HMCN1, HMGA1, HMGN1, HOMER3, HOXA1, HOXA2, HPS1, HSD17B12, HSPA12A, HSPA12B, HSPB6, HVCN1, IGF2BP1, IGSF9B, IL18, IL21R, IL27RA, IL2RG,
IL40, IL4R, IMP4, IMPACT, INA, INCA1, INO80D, INO80E, INPP5B, INSIG1, INTS9, IPCEF1, IRAG2, IRF8, IRS1, ITGA6, ITGAL, ITGB2, ITPKB, ITPRID2, ITSN2, KANK1, KAT2B, KATNAL1, KCNK6,
KCNMB3, KCNN3, KCTD20, KCTD9, KDM5D, KIAA1549L, LAPTM5, LCK, LGMN, LIMS1, LMO2, LOC102724560, LONRF1, LOXL2, LRCH3, LRIG1, LRRC1, LRRC4, LRRK1, LSM10, LSM14A, LSP1, LSR, LTA, LTB,
LXN, LY96, LYN, LYPD6B, LYSET, LYSMD2, MACC1, MAP10, MAP3K7CL, MAP3K8, MAP4K1, MAP4K4, MAPDA, MAPK10, MAPK12, MAPK6, MAST2, MCCC1, MCFD2, MCOLN2, MCRIP2, MDFIC, MED12, MED12L, MEF2A,
MEF2C, MEIS2, METRNL, MFHAS1, MFSD6, MGME1, MGMT, MICU3, MINDY3, MIXL1, MLLT11, MMP15, MNT, MOAP1, MOB3A, MOGAT3, MPLKIP, MPV17, MRPL34, MRPL40, MRPS31, MRPS9, MS4A1, MSANTD4, MSR1,
MTCL2, MTMR12, MTMR9, MTX3, MUSK, MYADM, MYLK, MYO1E, MYO1G, MYO9A, MYOM1, MYPOP, NAA38, NAALADL2, NABP1, NALF2, NAP1L1, NAP1L5, NAPG, NAXD, NBEAL2, NCBP2AS2, NCBP3, NCF4, NCKIPSD,
NCOR1, NCOR2, NDST1, NDUFA10, NDUFA7, NDUFAF7, NDUFB5, NDUFS1, NEK6, NEK9, NIPA1, NLRC3, NLRP11, NLRP13, NLRP4, NMRAL1, NOP10, NPIPA3, NPM3, NR1I2, NR3C1, NSA2, NSD3, NSG1, NUDT11,
NUDT21, NUGGC, NUP93, OAS3, OGDH, OGG1, OLA1, OR4C6, ORMDL1, OSBPL3, OXA1L, P2RY8, P4HTM, PABPC1, PAFAH1B1, PALD1, PAM16, PARD3, PARD6G, PARN, PAX9, PCDHGA11, PCDHGA9, PCDHGB1, PCDHGC3,
PCDHGC4, PCDHGC5, PCED1B, PCK1, PCM1, PCYOX1L, PDE6B, PDGFD, PDLIM2, PDP2, PDPK1, PDXDC1, PDZRN3, PELI1, PELP1, PEX11A, PFN1, PHACTR4, PHGDH, PHTF1, PHYHD1, PICK1, PIGL, PIH1D1, PIK3CG,
PIP4K2A, PIR, PISD, PITX1, PKHD1L1, PKMYT1, PLCB2, PLCG2, PLEK, PLEKHA1, PLEKHF2, PLEKHJ1, PLIN1, PLIN2, PLPP3, PLPP5, PLSCR1, PLXNC1, PNPLA4, POLL, POLR1A, POTEF, PPM1K, PPP1CC, PPP1R36,
PPP1R3B, PPP1R3D, PPP1R3E, PPP1R9B, PPP3CC, PPTC7, PRAF2, PRAG1, PRKAB1, PRKACB, PRKAR2A, PRKCA, PRKCD, PRKD3, PRKN, PRORP, PRPF38B, PRPSAP2, PRR33, PRR7, PRSS37, PRXL2A, PSAT1, PSME3IP1, PSPH,
PTAFR, PTBP3, PTCD3, PTGS1, PTK2, PTK2B, PTPN18, PTPRC, PTPRS, PVRIG, QARS1, QPCT, QPRT, QSOX2, RAB14, RAB25, RAB2A, RAB7A, RABAC1, RABGAP1L, RAC2, RAP1GDS1, RAPGEF5, RASAL3, RASGRP3,
RBBP9, RBM6, RBPMS2, RERE, RETREG1, REV1, RFESD, RFTN1, RFXAP, RGS14, RGS18, RGS3, RHOA, RHOQ, RIBC2, RIC8B, RIPOR2, RMDN1, RMND5A, RNF144A, RNF149, RNF170, RNF38, RNLS, ROBO1,
ROCK1, RPL21, RPL35A, RPL36AL, RPL5, RPS20, RPS4Y1, RRM2B, RSAD2, RSPRY1, RUNX1T1, RUNX3, RYR1, S100A11, S100Z, SACK1G, SAMD1, SAMD4A, SCAMP2, SCARB1, SCD, SCIMP, SCRN1, SEC62, SEL1L3,
SELENOT, SELENOW, SERF2, SERINC5, SERPINA9, SERPINB1, SERPINB9, SETD2, SGSM2, SH2B2, SH3BP2, SH3KBP1, SHISAL2A, SHLD1, SIAH2, SIPA1L1, SIRPA, SIRT5, SKAP2, SLAMF1, SLC15A3, SLC1A1, SLC22A7, SLC25A1, SLC25A11,
SLC25A27, SLC25A37, SLC27A3, SLC30A9, SLC38A5, SLC43A1, SLC4A11, SLC5A1, SLC66A3, SLC6A6, SLC7A3, SLC7A7, SLC9A1, SLC9A3, SLC9A5, SLCO3A1, SLCO4A1, SLTM, SMPD2, SMPDL3A, SNX10, SNX5, SOAT1, SOAT2, SOCS4,
SORL1, SOS1, SPG21, SPIDR, SPON2, SPPL2A, SQOR, SRC, SSTR3, ST6GAL1, STAC3, STAM2, STAMBP, STAP1, STK10, STOX1, STX7, SULT1A1, SYNE1, SYNE2, SYNJ2BP, SYNJ2BP-COX16, TADA3, TAF7, TAMM41,
TAOK3, TASOR2, TBC1D14, TBC1D22A, TBCC, TCEA1, TCEAL8, TCF20, TCTN2, TDRD1, TESC, TESPA1, TEX9, TFCP2, TFR2, TGFB2, THADA, TK2, TLR1, TLR10, TMC8, TMED7, TMED8, TMEM102, TMEM156,
TMEM200A, TMEM230, TMEM234, TMEM255B, TMEM44, TMEM64, TMEM68, TMEM69, TMEM87B, TMEM88, TMIGD3, TMOD2, TMSB15B, TNFRSF10A, TNFRSF11A, TNFSF13, TNFSF8, TNIP1, TNIP2, TNK1, TNKS, TNNI2, TNS3, TOR4A, TOX,
TOX4, TP53, TPCN2, TPD52, TPM2, TRAF5, TREML4, TRIB2, TRIM41, TRIM69, TRO, TRPV2, TSLIG1, TSPAN18, TTC14, TTC19, TTC9, TUBA4B, TUBB6, TUFM, TUT4, TYW2, UBE2J1, UBE2M, UBXN2A,
UCHL1, UGGT1, UIMC1, UNC13B, UQCRB, UQCRC2, USB1, USP12, USP2, USP34, USP4, USP40, USP6NL, USP7, USP9Y, UTY, UVSSA, VAV2, VEZT, VGLL4, VILL, VNN2, VOPP1, VPS37A, VWCE,
WDR35, WDR59, WDR87, WIPF1, WIPF3, WNT5A, XKR6, XTBD1, YARS1, YWHAE, ZC3H15, ZDHHC2, ZEB1, ZFAND4, ZFAND6, ZFP2, ZFY, ZKSCAN7, ZMIZ1, ZNF114, ZNF141, ZNF155, ZNF239, ZNF283, ZNF287,
ZNF300, ZNF302, ZNF318, ZNF319, ZNF354A, ZNF354B, ZNF382, ZNF418, ZNF43, ZNF433, ZNF486, ZNF501, ZNF503, ZNF506, ZNF512B, ZNF518B, ZNF525, ZNF544, ZNF572, ZNF585B, ZNF589, ZNF595, ZNF597, ZNF599, ZNF606,
ZNF626, ZNF630, ZNF718, ZNF726, ZNF730, ZNF732, ZNF844, ZNF879, ZNF90, ZPBP2, ZSCAN18
